Gene list: Sulindac
Species: Homo sapiens
Database: Enrichr library LINCS L1000 Chem Pert Consensus Sigs
Set type: genes differentially expressed after treatment with a drug or compound
Resource: https://maayanlab.cloud/sigcom-lincs/#/Download

Up-regulated or higher (249):
ACTA2 ACTB ACTR2 ADAMTS1 ADGRE5 ADGRF5 ADIRF AGAP1 AK1 ALDH3A2 AMIGO2 ANGPT1 ANOS1 AP1S2 AREG ARHGAP32 AUTS2 B3GALNT1 CA2 CA9 CADM1 CALM3 CAMSAP1 CAPRIN1 CARD10
CBFA2T3 CCNB2 CCT2 CD14 CD200 CD300A CD302 CDC42EP3 CELSR1 CERS6 CHI3L1 CHIT1 CHST15 COL2A1 COL4A3 COTL1 COX5A CPA3 CPB1 CPE CREB1 CRLF1 CSE1L CSTA CTNND1
CTSZ CUX1 CX3CR1 CYC1 DACH1 DCPS DDX3Y DGKZ DHCR7 DKK1 DLC1 DLD DNAJA1 DNAJC9 EFNB2 EIF1AY ELF5 ELN ENC1 EPHA2 EPS8L2 FAIM FAM13A FCHSD2 FCN3
FEN1 FGFBP1 FGR FHL1 FLRT3 FMO2 FN1 GALNT11 GALNT14 GNAS GPC4 GPX3 GSTA1 GTPBP8 GYS1 HBEGF HLA-DQA1 HMGN3 HNRNPAB HNRNPM HNRNPR HPCAL1 HPRT1 HSPA8 ID1
IL1RN INPP5A IRAK1 ITGB2 ITPKB KANK1 KCNJ15 KCNN4 KCTD12 KDM5D KRT13 KRT14 KRT19 KRT5 KRT6A LCMT2 LRP2 LSP1 LTF LUC7L2 LUZP1 LXN LYZ MAP7 MAPKAP1
MECOM MEF2C MEIS2 MET MKI67 MN1 MNDA MRPS2 MYH11 MYL1 MYO1F NDRG2 NEBL NELFCD NNT NOTCH1 NPR3 NR4A2 NRN1 ODC1 OLFML2A OTULINL P2RY13 P3H2 PABPC4
PAK1 PAN2 PARVB PCLAF PCNA PDAP1 PGBD5 PHACTR2 PIN1 PKIA PKM PLEK2 PLXNA1 PLXNA2 PMPCA PNN PPP1R3C PROM1 PRPF4 PRRC2B PSMD5 PTGER4 PTPN3 PTPRN2 RAB14
RANBP1 RCAN2 RIDA RNASE6 RNF128 RPIA RPS4Y1 S100A2 S100A8 S100A9 SCD5 SDC2 SERBP1 SERPINB5 SETBP1 SFTPA2 SFTPC SFTPD SH3BP4 SIK1 SIM2 SIRT3 SIX2 SLC20A1 SLC7A5
SLCO4A1 SLIT2 SMAD7 SNX7 SORBS2 SOX11 SOX9 SPAG6 SPP1 SPRR3 SRGN SRSF7 ST14 ST18 STAM STAP1 STEAP3 SUMO3 SVIL TACSTD2 TBC1D1 TCN1 TENT4A TFRC THBD
TIMP3 TM4SF1 TNC TNIK TOMM34 TOX TPM2 TPSAB1 TPSB2 TRIM29 TRIM44 TRIP13 TSPYL5 TTN TTPAL TUBB TUBB4B VCAM1 WIF1 WSB2 YME1L1 ZDHHC6 ZNF395 ZNF512B

Down-regulated or lower (242):
ABCG2 ADPRM AMDHD2 ANGPTL2 ANKRD28 ANXA1 APOD AQP9 ARG1 ARG2 ARL4A ATP2B1 BANK1 BATF3 BCHE BIRC3 BLVRB BRD4 CALML5 CALU CASP10 CBS CCL13 CD19 CDC20
CDIPT CDKN1A CDKN2A CDKN2C CDSN CEBPB CFH CIDEC CKS1B CLCN3 CLEC11A CLGN CNDP2 COL15A1 COL5A2 CPD CPM CPS1 CSGALNACT1 CTH CXCL13 CYBC1 DCPH1 DDIT3 DDIT4
DEFB1 DIO2 DLL3 DNAJC12 DPP4 E2F2 EDN3 ELOVL5 EPHA3 ESR1 F2R FAXDC2 FBXO11 FGA FGB FGG FGL1 FNTA FOXO1 FSD1 GABARAPL2 GAS6 GK GK3 GLDC
GNG12 GNLY GPM6B GPR137B GRAMD1C GREB1 GULP1 HAL HEATR1 HEPH HERC5 HOXB6 HOXB7 HSPA13 HSPA2 IER3IP1 IER5 IFI27 IFI6 IFIH1 IGF2BP3 IGFBP1 IGFBP4 IL17RB IL1R1
IL6R INHBE IQGAP2 ISG15 ISG20 ITK KCNK12 KLF6 KLK5 KLRB1 KRAS LEF1 LEPROT LIMS1 LIN37 LMO4 LRRC17 MAOA MDK MMD MME MMP1 MMP11 MRPL57 MRPS16
MSX1 MT1E MT1F MT1G MT1H MT1HL1 MT1X MT2A MXI1 MXRA5 NAMPT NANOG NAT1 NBPF10 NCKAP1 NFKBIB NID2 NMT2 NR2F6 NR5A2 NSG1 NTS NVL OARD1 OASL
OPN3 OSBPL8 OSR2 PAGE4 PCGF2 PCK1 PDCD4 PDGFRA PDGFRL PDZK1IP1 PELI2 PENK PIM2 PIR PLAAT3 PLAAT4 PLAU PLP1 PLPP1 PMEL POLR1D POLR2I POLR3G POU2AF1 PPIC
PRKACB PSAT1 PSPC1 PSPH PTCH1 PTGER3 RAB33A RAB9A RAMP1 RASGRP1 RBM47 RELB RESF1 RRAGC RSAD2 SAR1B SCGB2A1 SCGB2A2 SCUBE2 SEC62 SERINC5 SFRP1 SHC1 SI SIDT2
SLC1A1 SLC24A3 SLC26A3 SLC30A1 SLC30A10 SLC35F2 SLC7A11 SNAP25 SORD SPINK1 SRPX STAT3 STC2 STEAP1 STXBP3 TAX1BP1 TBC1D15 TDO2 TF TFPI TGIF1 THY1 TM4SF20 TM4SF4 TMEM59
TNFSF4 TOM1L1 TWIST1 TXNDC9 UBQLN2 UGT2B28 UPP1 VAPA VSIG10 WASHC4 WDR45B WNT5A WSB1 XAF1 ZMYM2 ZNF281 ZNF91
